# LJP006 A549 24H-radicicol-3.33

Organism: Homo sapiens
Source: Enrichr library LINCS L1000 Chem Pert
Set type: genes differentially expressed after treatment with a drug or compound
Resource: https://clue.io/

Up-regulated or higher (78):
ABAT ABCG2 ADA ADIRF AKAP8L AKR1C1 ALDH5A1 ALDOC ANPEP AVPI1 BBX C1orf116 CAV2 CCNG2 CDK19 CES1 CGA CRABP2 CRIM1 CRYAB DAB2 DDX17 DSG3 DSP EFNB2
EGFR EIF4B FAS FBN2 FOXC1 FXR1 GAS6 GBA3 GDPD5 GSTA1 HMOX1 HOXC10 HSPA1A HSPA4L IGF1R IRX5 JUP KLHL24 KRT15 MAF MAP7 MAPK13 MME MSMB NAT1
NDRG1 NEDD4L NEFH NFIL3 P4HA2 PDCD4 PDZK1 PIK3C2B PSD3 RARRES1 RCN1 SH3BP5 SLC11A2 SLC39A6 SPINT2 ST13 STK26 SULT1A1 TARP TFF1 TRIM38 TSPYL5 TTC39A UBB YPEL5
ZBTB38 ZMAT3 ZNF292

Down-regulated or lower (112):
ASRGL1, ATP6V0E2, BHLHE40, C1R, C1S, CCDC85B, CCNF, CDC6, CDCA4, CDK2, CENPU, CKLF, CLEC2B, COL1A2, CP, CRIP2, CTNNAL1, CXCL9, CYCS, DDX10, DENND5A, DHRS2, DNAJA3, DTL, DUOX2,
DUSP6, EGR3, EIF5A, EPHB2, ETV1, EZH2, FABP7, FEN1, FGL2, FOSL1, FOXM1, GINS1, GNAS, GPM6A, GREM1, GRIA2, H2AZ1, HMGN2, ID1, IER2, IER3, IFITM1, IGL, IL13RA2, ITGAE,
KLF4, LMCD1, LMO3, LOC100505650, LRRC17, LYPD1, MAP1B, MARCKSL1, MCL1, MCM3, MCM4, MCUB, MMD, MMP7, MXRA5, MYBL2, NFIB, NID1, NREP, NRGN, PCSK1, PDGFRA, PEA15, PHLDA1, PHLDA2,
PLAT, PLCB1, PLPP2, PMP22, PNMA2, POLE2, POLR2L, POLR3K, PTGS2, PTPN12, PXMP2, RAB5IF, RRM2, RTN1, SATB1, SCGB2A1, SLC20A1, SOX11, SPARC, SSBP2, TACC1, THBS2, TIMM8B, TIPARP, TMEFF1,
TMEM158, TNFRSF21, TRMT5, TSPAN8, TUBA4A, TYRP1, UBE2E3, UBR7, UQCRFS1, WARS1, YWHAH, ZWINT
